# CPD003 MCF7 24H-docetaxel-10.0

Organism: Homo sapiens
Source: Enrichr library LINCS L1000 Chem Pert
Set type: genes differentially expressed after treatment with a drug or compound
Resource: https://clue.io/

Up-regulated or higher (34):
SRC LMX1B LAMP2 SH3BP5 CDC27 TAF1A ARHGEF10 ABI2 RAD50 IL16 HNRNPA3 IL21R PNP OGFOD1 CEP104 PLCE1 TAFAZZIN CAPN10 RPAP1 PRPF18 ODR4 NRP2 CHD8 NOC2L ATRAID
HTR3A SFRP1 CCND2 OGFRL1 HBB BCL7C NEMP1 ADRA1A CYLD

Down-regulated or lower (36):
ACTN2, ALDOC, ATF4, ATXN7L1, CALCRL, CCDC92, CD3G, CDKN1A, CDKN1C, CDT1, CIB2, CLEC5A, DHX9, DUSP3, DVL2, EEF1D, EGFR, ERBB2, EZH1, FLJ42627, GM2A, GPD2, GUF1, HSPH1, IGFBP1,
IGFBP2, ITFG1, KIF14, LRRC41, LSR, MATCAP2, MELK, MYL9, NNT, SYPL1, TACC2
